Gene set: CPC006 NCIH596 6H-nsc 23766-160.0
Species: Homo sapiens
Database: Enrichr library LINCS L1000 Chem Pert
Set type: genes differentially expressed after treatment with a drug or compound
Resource: https://clue.io/

Up-regulated or higher (90):
AAGAB, ABAT, AKIRIN2-AS1, AKR1A1, AKR1B1, AKR1C3, ARHGAP19, ARHGAP22, ARHGDIA, ARHGEF10, ARID5B, ART3, ATP2B3, ATXN2L, AURKA, C11orf71, CA4, CAPG, CCR1, CD80, CD84, CEP76, CERS4, CFAP68, CHRNG,
CMAS, COPS7B, CPD, CRBN, CST6, CYP2E1, DNAH9, DNMT1, DTNA, DYRK2, EDEM2, EI24, FAM149B1, FAM234B, FGF14, FKBP1A, GLI2, GNL3L, HAVCR1, HDAC6, HTR3A, HTR5A, IFNA2, IGF2R, ITFG2,
JMJD7, JPT2, KAT7, KDELR2, KHDRBS3, KLHL35, LDLRAP1, MAU2, NALF2, NGB, NQO2, NR3C1, NR4A2, PIGV, PLCE1, PLEKHH3, PLXNB2, POLR2E, PPIG, PRAMEF12, PRCP, PRPF18, PTK2B, PTMA, PWP1,
RELB, RPAIN, RTN3, SFRP1, SH3BP5, TBC1D1, TCERG1, TRPM3, UBQLN2, UMPS, VPS26C, WASHC3, XK, ZNF821, ZNF83

Down-regulated or lower (69):
CRB1, POLD4, DOCK6, PTGS1, EML3, IGHM, ABHD2, BFAR, ZNHIT2, ALX1, AKAP13, B3GALT1, ANKRD12, BLK, FAM182B, CLTA, NPR2, GHRHR, RAB11FIP2, NR2C2, COPS8, HSPH1, CIZ1, DBP, DPYD,
ARHGEF3, CLN3, HEBP1, BCL2, ASF1A, HFE, CORO1A, HLTF, LHX1, CDHR1, ANKRD10, CENPC, DSCR4, BOP1, AFF1, ZNF783, CD81, AMZ2, AMT, BNC2, STMN1, BTF3, RRN3, ARID4B, DHRS2,
CNOT4, OLFML2B, AKT3, ASB4, ANO10, B2M, ZNF79, DICER1, RNH1, ZNHIT6, EP300, MELK, PSMC6, TES, NTRK2, ERGIC3, HLF, ABHD5, RAB27A
